# furaltadone-3413

Organism: Homo sapiens
Source: Harmonizome dataset CMAP Signatures of Differentially Expressed Genes for Small Molecules
Set type: small molecule perturbation
Association: gene-small molecule associations by differential expression of gene following small molecule perturbation
Measurement: gene expression by microarray

Increased expression (98):
- COL8A2 (collagen type VIII alpha 2 chain)
- ICOSLG (inducible T cell costimulator ligand)
- TLR2 (toll like receptor 2)
- TAPBPL (TAP binding protein like)
- SOX15 (SRY-box transcription factor 15)
- ARHGEF17 (Rho guanine nucleotide exchange factor 17)
- RMND5A (required for meiotic nuclear division 5 homolog A)
- BICDL1 (BICD family like cargo adaptor 1)
- ZNF10 (zinc finger protein 10)
- RPL35A (ribosomal protein L35a)
- UNC119 (unc-119 lipid binding chaperone)
- UBE3A (ubiquitin protein ligase E3A)
- TBX6 (T-box transcription factor 6)
- ZBTB22 (zinc finger and BTB domain containing 22)
- HLA-DMB (major histocompatibility complex, class II, DM beta)
- SNCA (synuclein alpha)
- TAP2 (transporter 2, ATP binding cassette subfamily B member)
- STX7 (syntaxin 7)
- SMIM14 (small integral membrane protein 14)
- JAKMIP2 (janus kinase and microtubule interacting protein 2)
- SENP3 (SUMO specific peptidase 3)
- NLRX1 (NLR family member X1)
- SEMA6A (semaphorin 6A)
- ICAM1 (intercellular adhesion molecule 1)
- TRMT9B (tRNA methyltransferase 9B (putative))
- NUP214 (nucleoporin 214)
- PDGFB (platelet derived growth factor subunit B)
- PIM2 (Pim-2 proto-oncogene, serine/threonine kinase)
- SLC30A5 (solute carrier family 30 member 5)
- SLC17A2 (solute carrier family 17 member 2)
- REC8 (REC8 meiotic cohesin complex component)
- RGS12 (regulator of G protein signaling 12)
- TAF4B (TATA-box binding protein associated factor 4b)
- PTGDS (prostaglandin D2 synthase)
- FOXN3 (forkhead box N3)
- IGLJ3 (immunoglobulin lambda joining 3)
- SLC35D1 (solute carrier family 35 member D1)
- SETD1A (SET domain containing 1A, histone lysine methyltransferase)
- CYTH4 (cytohesin 4)
- FGFR1 (fibroblast growth factor receptor 1)
- BCORL1 (BCL6 corepressor like 1)
- C1orf21 (chromosome 1 open reading frame 21)
- EDAR (ectodysplasin A receptor)
- VPS13B (vacuolar protein sorting 13 homolog B)
- PLCD1 (phospholipase C delta 1)
- H2BC17 (H2B clustered histone 17)
- DIMT1 (DIM1 rRNA methyltransferase and ribosome maturation factor)
- TICAM1 (TIR domain containing adaptor molecule 1)
- SLC67A1-AS (SLC67A1 antisense RNA)
- CTDSPL (CTD small phosphatase like)
- PI4K2A (phosphatidylinositol 4-kinase type 2 alpha)
- FKBP8 (FKBP prolyl isomerase 8)
- ZNF444 (zinc finger protein 444)
- ADGRL1 (adhesion G protein-coupled receptor L1)
- COL8A1 (collagen type VIII alpha 1 chain)
- ATP7A (ATPase copper transporting alpha)
- SFI1 (SFI1 centrin binding protein)
- SLC1A4 (solute carrier family 1 member 4)
- LSP1 (lymphocyte specific protein 1)
- SLC6A8 (solute carrier family 6 member 8)
- PIM1 (Pim-1 proto-oncogene, serine/threonine kinase)
- HSD17B14 (hydroxysteroid 17-beta dehydrogenase 14)
- TRIM29 (tripartite motif containing 29)
- ZFHX2 (zinc finger homeobox 2)
- IFIT5 (interferon induced protein with tetratricopeptide repeats 5)
- ADAM23 (ADAM metallopeptidase domain 23)
- FBXW10B (F-box and WD repeat domain containing 10B)
- ITPR1 (inositol 1,4,5-trisphosphate receptor type 1)
- KLHL25 (kelch like family member 25)
- KIF13B (kinesin family member 13B)
- EVA1B (eva-1 homolog B)
- TNFRSF17 (TNF receptor superfamily member 17)
- CRTC1 (CREB regulated transcription coactivator 1)
- SNHG14 (small nucleolar RNA host gene 14)
- RPL10L (ribosomal protein L10 like)
- PAOX (polyamine oxidase)
- TAT (tyrosine aminotransferase)
- ATP8B2 (ATPase phospholipid transporting 8B2)
- RASA3 (RAS p21 protein activator 3)
- INHBE (inhibin subunit beta E)
- SCAND2P (SCAN domain containing 2 pseudogene)
- HAP1 (huntingtin associated protein 1)
- MSI1 (musashi RNA binding protein 1)
- MUC6 (mucin 6, oligomeric mucus/gel-forming (gene/pseudogene))
- BEGAIN (brain enriched guanylate kinase associated)
- PIK3R5 (phosphoinositide-3-kinase regulatory subunit 5)
- TBX19 (T-box transcription factor 19)
- PLCB3 (phospholipase C beta 3)
- TTLL3 (tubulin tyrosine ligase like 3)
- PLCH1 (phospholipase C eta 1)
- WDR62 (WD repeat domain 62)
- TNFRSF25 (TNF receptor superfamily member 25)
- SYNE3 (spectrin repeat containing nuclear envelope family member 3)
- STARD3 (StAR related lipid transfer domain containing 3)
- LSS (lanosterol synthase)
- SLC35E2A (solute carrier family 35 member E2A (pseudogene))
- RPL7 (ribosomal protein L7)
- CAPN9 (calpain 9)

Decreased expression (97):
- ABHD18 (abhydrolase domain containing 18)
- ACTR1B (actin related protein 1B)
- AGPAT3 (1-acylglycerol-3-phosphate O-acyltransferase 3)
- ALDOC (aldolase, fructose-bisphosphate C)
- ASAP1 (ArfGAP with SH3 domain, ankyrin repeat and PH domain 1)
- ATAD5 (ATPase family AAA domain containing 5)
- BAG4 (BAG cochaperone 4)
- BBC3 (BCL2 binding component 3)
- BBS1 (Bardet-Biedl syndrome 1)
- BBS7 (Bardet-Biedl syndrome 7)
- BCL2L13 (BCL2 like 13)
- BCL9 (BCL9 transcription coactivator)
- CBX7 (chromobox 7)
- CLK1 (CDC like kinase 1)
- CLSPN (claspin)
- CWC25 (CWC25 spliceosome associated protein)
- CWF19L1 (CWF19 like cell cycle control factor 1)
- DAPP1 (dual adaptor of phosphotyrosine and 3-phosphoinositides 1)
- DBR1 (debranching RNA lariats 1)
- DCAF16 (DDB1 and CUL4 associated factor 16)
- EGLN2 (egl-9 family hypoxia inducible factor 2)
- EPB41L5 (erythrocyte membrane protein band 4.1 like 5)
- ERCC4 (ERCC excision repair 4, endonuclease catalytic subunit)
- EVPL (envoplakin)
- FANCC (FA complementation group C)
- FBRS (fibrosin)
- FEM1C (fem-1 homolog C)
- FSD1 (fibronectin type III and SPRY domain containing 1)
- GATC (glutamyl-tRNA amidotransferase subunit C)
- GCHFR (GTP cyclohydrolase I feedback regulator)
- GDAP2 (ganglioside induced differentiation associated protein 2)
- GINS4 (GINS complex subunit 4)
- GNL3LP1 (G protein nucleolar 3 like pseudogene 1)
- GOLGA8B (golgin A8 family member B)
- GTF2I (general transcription factor IIi)
- GUSBP3 (GUSB pseudogene 3)
- H2AC14 (H2A clustered histone 14)
- HAUS6 (HAUS augmin like complex subunit 6)
- IGFBP6 (insulin like growth factor binding protein 6)
- IRF6 (interferon regulatory factor 6)
- KCNN4 (potassium calcium-activated channel subfamily N member 4)
- KIF3A (kinesin family member 3A)
- KRI1 (KRI1 homolog)
- LINC00115 (long independently transcribed non-coding RNA 115)
- LOC202181
- LOC642236
- LRP5L (LDL receptor related protein 5 like (pseudogene))
- MACO1 (macoilin 1)
- MAGI1 (membrane associated guanylate kinase, WW and PDZ domain containing 1)
- MAP3K2 (mitogen-activated protein kinase kinase kinase 2)
- MATCAP2 (microtubule associated tyrosine carboxypeptidase 2)
- MBIP (MAP3K12 binding inhibitory protein 1)
- MBOAT2 (membrane bound glycerophospholipid O-acyltransferase 2)
- MECR (mitochondrial trans-2-enoyl-CoA reductase)
- METTL2B (methyltransferase 2B, tRNA N3-cytidine)
- MFSD11 (major facilitator superfamily domain containing 11)
- MTG1 (mitochondrial ribosome associated GTPase 1)
- NABP2 (nucleic acid binding protein 2)
- NT5DC3 (5'-nucleotidase domain containing 3)
- NUP62CL (nucleoporin 62 C-terminal like)
- PLCXD1 (phosphatidylinositol specific phospholipase C X domain containing 1)
- PLEKHM2 (pleckstrin homology and RUN domain containing M2)
- PRKX (protein kinase cAMP-dependent X-linked catalytic subunit)
- PTPRU (protein tyrosine phosphatase receptor type U)
- RAD51B (RAD51 paralog B)
- RHPN1-AS1 (RHPN1 antisense RNA 1)
- RNF2 (ring finger protein 2)
- RPS6KC1 (ribosomal protein S6 kinase C1)
- RRAGB (Ras related GTP binding B)
- SAYSD1 (SAYSVFN motif domain containing 1)
- SKA1 (spindle and kinetochore associated complex subunit 1)
- SKIC2 (SKI2 subunit of superkiller complex)
- SLC20A2 (solute carrier family 20 member 2)
- SLC75A1 (solute carrier family 75 member 1)
- SPATA2L (spermatogenesis associated 2 like)
- SRD5A3 (steroid 5 alpha-reductase 3)
- STAG3L4 (STAG3 cohesin complex component like 4 (pseudogene))
- SUZ12P1 (SUZ12 pseudogene 1)
- TANC2 (tetratricopeptide repeat, ankyrin repeat and coiled-coil containing 2)
- TCTN1 (tectonic family member 1)
- TEFM (transcription elongation factor, mitochondrial)
- TRIM5 (tripartite motif containing 5)
- TRMT2A (tRNA methyltransferase 2A)
- VAX2 (ventral anterior homeobox 2)
- WDR4 (WDR4 tRNA N7-guanosine methyltransferase non-catalytic subunit)
- WDR76 (WD repeat domain 76)
- XPNPEP3 (X-prolyl aminopeptidase 3)
- ZDHHC18 (zDHHC palmitoyltransferase 18)
- ZNF107 (zinc finger protein 107)
- ZNF219 (zinc finger protein 219)
- ZNF271P (zinc finger protein 271, pseudogene)
- ZNF322P1 (zinc finger protein 322 pseudogene 1)
- ZNF324 (zinc finger protein 324)
- ZNF480 (zinc finger protein 480)
- ZNF652 (zinc finger protein 652)
- ZNF675 (zinc finger protein 675)
- ZNF721 (zinc finger protein 721)
